Gene list: CPC008 PC3 24H-ncgc00165188-01-10.0
Species: Homo sapiens
Database: Enrichr library LINCS L1000 Chem Pert
Set type: genes differentially expressed after treatment with a drug or compound
Resource: https://clue.io/

Up-regulated or higher (55):
- AAK1 (AP2 associated kinase 1)
- ABCF3 (ATP binding cassette subfamily F member 3)
- ABR (ABR activator of RhoGEF and GTPase)
- ACKR4 (atypical chemokine receptor 4)
- ACTB (actin beta)
- AGBL5 (AGBL carboxypeptidase 5)
- ARHGAP35 (Rho GTPase activating protein 35)
- ATAD2 (ATPase family AAA domain containing 2)
- ATP2B1 (ATPase plasma membrane Ca2+ transporting 1)
- ATP2B2 (ATPase plasma membrane Ca2+ transporting 2)
- ATP6V0A1 (ATPase H+ transporting V0 subunit a1)
- BIRC2 (baculoviral IAP repeat containing 2)
- BNC2 (basonuclin zinc finger protein 2)
- BRD3OS (BRD3 opposite strand)
- C1QA (complement C1q A chain)
- C1QB (complement C1q B chain)
- C2CD2L (C2CD2 like)
- CA4 (carbonic anhydrase 4)
- CAP2 (cyclase associated actin cytoskeleton regulatory protein 2)
- CCND2 (cyclin D2)
- CDH17 (cadherin 17)
- CENPQ (centromere protein Q)
- DKFZP434A062 (uncharacterized LOC26102)
- DPT (dermatopontin)
- EI24 (EI24 autophagy associated transmembrane protein)
- FDFT1 (farnesyl-diphosphate farnesyltransferase 1)
- GNAQ (G protein subunit alpha q)
- GOLGB1 (golgin B1)
- GRB10 (growth factor receptor bound protein 10)
- GTF3C5 (general transcription factor IIIC subunit 5)
- H2BC5 (H2B clustered histone 5)
- HDAC6 (histone deacetylase 6)
- HLA-DRA (major histocompatibility complex, class II, DR alpha)
- INPP5B (inositol polyphosphate-5-phosphatase B)
- KCNK5 (potassium two pore domain channel subfamily K member 5)
- MAPKAPK2 (MAPK activated protein kinase 2)
- MARS1 (methionyl-tRNA synthetase 1)
- MFNG (MFNG O-fucosylpeptide 3-beta-N-acetylglucosaminyltransferase)
- MTF2 (metal response element binding transcription factor 2)
- NIBAN1 (niban apoptosis regulator 1)
- NPHS1 (NPHS1 adhesion molecule, nephrin)
- NRG1 (neuregulin 1)
- NRXN3 (neurexin 3)
- NUS1P3 (NUS1 pseudogene 3)
- P4HA2 (prolyl 4-hydroxylase subunit alpha 2)
- PPIB (peptidylprolyl isomerase B)
- PPP4C (protein phosphatase 4 catalytic subunit)
- PSMG1 (proteasome assembly chaperone 1)
- RECK (reversion inducing cysteine rich protein with kazal motifs)
- SYNGR3 (synaptogyrin 3)
- TAF1A (TATA-box binding protein associated factor, RNA polymerase I subunit A)
- TAPT1 (transmembrane anterior posterior transformation 1)
- TESK1 (testis associated actin remodelling kinase 1)
- TLR5 (toll like receptor 5)
- TMEM97 (transmembrane protein 97)

Down-regulated or lower (67):
FUT9, ARID5B, ABHD4, ANKRD27, CAPZB, BTN3A1, IDH3G, QTMAN, DAXX, ARID4B, CXCR1, ANKRD2, HNRNPH2, BABAM2, KAZALD1, KYAT3, EFEMP2, ASB4, GAPDH, SHC1, IKBKB, TMCO1, FEV, PCM1, CDKL5,
ABCF1, EPRS1, AKT3, ALPK1, AKT1, RRN3, CROCCP3, ASS1, MVB12B, COMT, BICD2, SCYL3, COL11A1, ANPEP, FOXG1, ALG12, CDKN2D, SMNDC1, LYRM1, DDR1, ETF1, LPGAT1, NRAS, ARL2BP, NTRK2,
ESR1, DHRS2, MTCL1, KNL1, CTSE, TRIM2, C2, COMMD8, H2BC5, BIN1, CD6, BCKDHB, AP1M2, EID1, DDX18, ZNF768, TMEM267
